Gene list: Hydroxyfasudil_NCI-H661
Species: Homo sapiens
Database: Harmonizome dataset Tahoe Therapeutics Tahoe 100M Perturbation Atlas
Description: Hydroxyfasudil perturbation in NCI-H661 cell line (Tahoe Therapeutics)
Set type: drug perturbation
Association: gene-drug perturbation associations by differential expression of gene following drug perturbation
Measurement: gene expression by RNA-seq

Increased expression (100):
HSP90AA1 COL11A1 CADM2 VIM RPL26 HSPA1A RPS3 RPS12 FTL RPS8 UACA RPS6 GAPDH RPL23 RPL31 TMSB10 RPL11 RPL12 TPT1 ZC3HAV1 RPS16 FOXP2 RPL37A SLIT2 RPS19
FN1 LDHA RPL28 SRRM2 RPL9 RPS25 ENO1 RPL37 RPS14 RPS13 HCN1 RPS27 SEMA3C NACA HMGA2 RPL21 HSPB1 GBE1 UBC GPC6 PPP3CA BPTF CDH19 RPL7A DOK6
CNRIP1 RPL27 MT2A ISG15 RPS17 S100A10 IGF2 DNAJB1 B2M FNDC3A APLP2 PDE4D PCDH18 RACK1 RPS11 MYL6 PRRC2C RIGI PSEN1 EGFR RSF1 NFE2L2 RPL19 P4HB ASPH
GSE1 RPLP0 RNF213 HIBCH ID2 TTC28 TTC3 FLNB LRRFIP1 SMAD3 ATM TENM3 BRD2 RPL13A TUBA1A LRRTM4 CD55 RPL36 GPRC5A SOS1 TM4SF1 OXR1 ATP5F1E RPL36AL SOD2

Decreased expression (100):
- IMMP2L (inner mitochondrial membrane peptidase subunit 2)
- TSC22D2 (TSC22 domain family member 2)
- HSPA5 (heat shock protein family A (Hsp70) member 5)
- TOP2A (DNA topoisomerase II alpha)
- HDAC9 (histone deacetylase 9)
- ITGAV (integrin subunit alpha V)
- SRP54 (signal recognition particle 54)
- ADGRL2 (adhesion G protein-coupled receptor L2)
- TMSB4X (thymosin beta 4 X-linked)
- YES1 (YES proto-oncogene 1, Src family tyrosine kinase)
- PHIP (PHIP subunit of CUL4-Ring ligase complex)
- HNRNPU (heterogeneous nuclear ribonucleoprotein U)
- FNDC3B (fibronectin type III domain containing 3B)
- DST (dystonin)
- MARCHF6 (membrane associated ring-CH-type finger 6)
- BMPR2 (bone morphogenetic protein receptor type 2)
- NTM (neurotrimin)
- ROBO1 (roundabout guidance receptor 1)
- NPM1 (nucleophosmin 1)
- SFRP4 (secreted frizzled related protein 4)
- ITGB1 (integrin subunit beta 1)
- PRKDC (protein kinase, DNA-activated, catalytic subunit)
- ANKRD33B (ankyrin repeat domain 33B)
- BACH2 (BACH transcriptional regulator 2)
- CENPF (centromere protein F)
- PTMA (prothymosin alpha)
- POTEF (POTE ankyrin domain family member F)
- HNRNPA2B1 (heterogeneous nuclear ribonucleoprotein A2/B1)
- NUCKS1 (nuclear casein kinase and cyclin dependent kinase substrate 1)
- CHD1 (chromodomain helicase DNA binding protein 1)
- ZFAND3 (zinc finger AN1-type containing 3)
- EMP1 (epithelial membrane protein 1)
- TPX2 (TPX2 microtubule nucleation factor)
- MKI67 (marker of proliferation Ki-67)
- CLTC (clathrin heavy chain)
- TFRC (transferrin receptor)
- EZH2 (enhancer of zeste 2 polycomb repressive complex 2 subunit)
- H1-4 (H1.4 linker histone, cluster member)
- UBR5 (ubiquitin protein ligase E3 component n-recognin 5)
- NOP58 (NOP58 ribonucleoprotein)
- KDM3A (lysine demethylase 3A)
- NPAS3 (neuronal PAS domain protein 3)
- NCOR1 (nuclear receptor corepressor 1)
- PGAP1 (post-GPI attachment to proteins inositol deacylase 1)
- DYRK1A (dual specificity tyrosine phosphorylation regulated kinase 1A)
- KIF4A (kinesin family member 4A)
- SMCHD1 (structural maintenance of chromosomes flexible hinge domain containing 1)
- PRKAG2 (protein kinase AMP-activated non-catalytic subunit gamma 2)
- STAG2 (STAG2 cohesin complex component)
- SAMD4A (sterile alpha motif domain containing 4A)
- SRPK2 (SRSF protein kinase 2)
- USP53 (ubiquitin specific peptidase 53)
- RBM39 (RNA binding motif protein 39)
- LSM14A (LSM14A mRNA processing body assembly factor)
- HNRNPM (heterogeneous nuclear ribonucleoprotein M)
- CKAP5 (cytoskeleton associated protein 5)
- HSP90AB1 (heat shock protein 90 alpha family class B member 1)
- CTNNA3 (catenin alpha 3)
- RAPGEF2 (Rap guanine nucleotide exchange factor 2)
- MED13L (mediator complex subunit 13L)
- TEX11 (testis expressed 11)
- OGA (O-GlcNAcase)
- ARL6IP1 (ARL6 interacting reticulophagy regulator 1)
- ZNF292 (zinc finger protein 292)
- RAI1 (retinoic acid induced 1)
- IQGAP1 (IQ motif containing GTPase activating protein 1)
- APP (amyloid beta precursor protein)
- SMC4 (structural maintenance of chromosomes 4)
- STRN3 (striatin 3)
- NHSL1 (NHS like 1)
- COG5 (component of oligomeric golgi complex 5)
- HDAC2 (histone deacetylase 2)
- ZEB2 (zinc finger E-box binding homeobox 2)
- CCT5 (chaperonin containing TCP1 subunit 5)
- NFIA (nuclear factor I A)
- CAMTA1 (calmodulin binding transcription activator 1)
- EEF1A1 (eukaryotic translation elongation factor 1 alpha 1)
- ADAM9 (ADAM metallopeptidase domain 9)
- RALGAPA1 (Ral GTPase activating protein catalytic subunit alpha 1)
- NEBL (nebulette)
- PTGES3 (prostaglandin E synthase 3)
- ANXA2 (annexin A2)
- XPO1 (exportin 1)
- ANLN (anillin, actin binding protein)
- MAP4 (microtubule associated protein 4)
- FAF1 (Fas associated factor 1)
- NFAT5 (nuclear factor of activated T cells 5)
- ALDH1A1 (aldehyde dehydrogenase 1 family member A1)
- KPNA2 (karyopherin subunit alpha 2)
- FUBP1 (far upstream element binding protein 1)
- NUSAP1 (nucleolar and spindle associated protein 1)
- ILF3 (interleukin enhancer binding factor 3)
- ATAD2 (ATPase family AAA domain containing 2)
- PDCD5 (programmed cell death 5)
- PLPP1 (phospholipid phosphatase 1)
- LIN28B (lin-28 RNA binding posttranscriptional regulator B)
- HNRNPK (heterogeneous nuclear ribonucleoprotein K)
- UBA2 (ubiquitin like modifier activating enzyme 2)
- CAPZA1 (capping actin protein of muscle Z-line subunit alpha 1)
- LRPPRC (leucine rich pentatricopeptide repeat containing)
